Organism: Mus musculus
Source: Enrichr library HDSigDB Mouse 2021
Set type: gene signatures collected for Huntington's disease research
Resource: https://www.hdinhd.org/

Genes (82):
- Abt1 (activator of basal transcription 1)
- Acd (adrenocortical dysplasia)
- Actb (actin, beta)
- Acyp2 (acylphosphatase 2, muscle type)
- Adcyap1 (adenylate cyclase activating polypeptide 1)
- Ahcyl2 (S-adenosylhomocysteine hydrolase-like 2)
- Alad (aminolevulinate, delta-, dehydratase)
- Arhgap26 (Rho GTPase activating protein 26)
- Arid5b (AT-rich interaction domain 5B)
- Armcx2 (armadillo repeat containing, X-linked 2)
- Asb6 (ankyrin repeat and SOCS box-containing 6)
- Atl2 (atlastin GTPase 2)
- Camkk2 (calcium/calmodulin-dependent protein kinase kinase 2, beta)
- Casp6 (caspase 6)
- Cbln3 (cerebellin 3 precursor protein)
- Ccdc82 (coiled-coil domain containing 82)
- Cd70 (CD70 antigen)
- Cdk19 (cyclin dependent kinase 19)
- Celf2 (CUGBP, Elav-like family member 2)
- Clint1 (clathrin interactor 1)
- Cmpk2 (cytidine/uridine monophosphate kinase 2)
- Cryab (crystallin, alpha B)
- Dennd4a (DENN domain containing 4A)
- Dpysl3 (dihydropyrimidinase-like 3)
- Dus3l (dihydrouridine synthase 3 like)
- Exph5 (exophilin 5)
- Fam163b (family with sequence similarity 163, member B)
- Fkbp8 (FK506 binding protein 8)
- Gdf10 (growth differentiation factor 10)
- Ggnbp2 (gametogenetin binding protein 2)
- Gja1 (gap junction protein, alpha 1)
- Gprin3 (GPRIN family member 3)
- Grin1 (glutamate receptor, ionotropic, NMDA1 (zeta 1))
- Grm4 (glutamate receptor, metabotropic 4)
- Hmgb3 (high mobility group box 3)
- Htt (huntingtin)
- Kcnip4 (Kv channel interacting protein 4)
- Kctd8 (potassium channel tetramerisation domain containing 8)
- Lgals3 (lectin, galactose binding, soluble 3)
- Mien1 (migration and invasion enhancer 1)
- Mlf2 (myeloid leukemia factor 2)
- Mobp (myelin-associated oligodendrocytic basic protein)
- Mta1 (metastasis associated 1)
- Nab2 (Ngfi-A binding protein 2)
- Nebl (nebulette)
- Nifk (nucleolar protein interacting with the FHA domain of MKI67)
- Phc3 (polyhomeotic 3)
- Pign (phosphatidylinositol glycan anchor biosynthesis, class N)
- Pkib (protein kinase inhibitor beta, cAMP dependent, testis specific)
- Plcb3 (phospholipase C, beta 3)
- Pm20d1 (peptidase M20 domain containing 1)
- Ppp2r1a (protein phosphatase 2, regulatory subunit A, alpha)
- Prrt2 (proline-rich transmembrane protein 2)
- Psme1 (proteasome (prosome, macropain) activator subunit 1 (PA28 alpha))
- Psme2 (proteasome (prosome, macropain) activator subunit 2 (PA28 beta))
- Pspc1 (paraspeckle protein 1)
- Rab14 (RAB14, member RAS oncogene family)
- Rasal1 (RAS protein activator like 1 (GAP1 like))
- Rims4 (regulating synaptic membrane exocytosis 4)
- Rragb (Ras-related GTP binding B)
- Sh3kbp1 (SH3-domain kinase binding protein 1)
- Sparcl1 (SPARC-like 1)
- Spock3 (sparc/osteonectin, cwcv and kazal-like domains proteoglycan 3)
- Syne3 (spectrin repeat containing, nuclear envelope family member 3)
- Synpo (synaptopodin)
- Syt3 (synaptotagmin III)
- Syt7 (synaptotagmin VII)
- Tcerg1 (transcription elongation regulator 1 (CA150))
- Tmem67 (transmembrane protein 67)
- Tnc (tenascin C)
- Tns1 (tensin 1)
- Trip12 (thyroid hormone receptor interactor 12)
- Tspan2 (tetraspanin 2)
- Tsr2 (TSR2 20S rRNA accumulation)
- Ttf1 (transcription termination factor, RNA polymerase I)
- Uqcr11 (ubiquinol-cytochrome c reductase, complex III subunit XI)
- Usp38 (ubiquitin specific peptidase 38)
- Vat1l (vesicle amine transport protein 1 like)
- Vav1 (vav guanine nucleotide exchange factor 1)
- Wbp2 (WW domain binding protein 2)
- Zc3h4 (zinc finger CCCH-type containing 4)
- Zmynd11 (zinc finger, MYND domain containing 11)

Gene list: Differentially Expressed Proteins In Cerebellum Of 10 Mon HD Q175 Mice Vs Q20 PXD005526
